# MAPKAP1

Organism: Homo sapiens
Source: CM4AI KOLF21J CRISPRi Gene Perturbation Atlas, Harmonizome

Up-regulated genes (372):
POU3F1, PF4, ZNF862, ACVR1C, OPLAH, JOSD2, AKR1C1, TEPSIN, LRRTM2, TMSB15C, HRK, MED12, TAS2R30, PELI3, PRDM2, L3HYPDH, SLC28A1, STOX1, SLC9C1, RHEB, MYOCD, TIE1, MTTP, IL18R1, PDZD11,
SEPTIN1, PANK4, SAMSN1, TMEM86A, DIO1, TSHR, NECAB3, MYEF2, C11orf87, OR7D2, MITF, ITGA4, TSPAN10, LRP3, SNAI3, CCDC194, SPACDR, GTPBP10, ADIG, SLC26A7, USP2, SMOC1, LHFPL3, ZNF25, NYAP1,
PHOSPHO2, NXF1, PLCD1, KCND3, GPRASP1, PCNX2, ACKR3, SLC12A5, KBTBD3, RNF138, FMO3, CROCC, MAPK15, FAM89A, DUSP9, HYDIN, FGD3, GPCPD1, PP2D1, XK, H2AC4, SPMIP2, SHLD3, EEF1A1, HS3ST3A1,
RALB, MYCT1, CP, CTSC, RBPJL, GDPD2, EIF3E, TSC22D4, ACCS, LRRC8C, SLC7A9, SPIB, SRRM1, ABCC6, ATG9B, SEMA3G, PDIA6, BOLL, HMGCS1, WDR5B, NR1D1, ACSL1, MAPRE3, STYK1, CIMAP2,
TGM4, ATP13A4, ORAI3, XG, GLIS1, ABLIM3, SOWAHD, HRH1, TMC2, MESP2, SPTLC3, CFAP96, ZNF225, BTN2A2, TNFSF4, KCNAB3, ZNF365, OR52A5, TEDC2, LRRC17, NID2, CPT1A, SMKR1, LETM1, PNMA2,
WDR13, ANAPC10, UBE2L5, ENKUR, SF3B6, UPK1B, SLC16A6, ATP6V0E1, FBXO48, FBXL16, CSPG4, AOC1, FNIP1, FAM13C, LOC102723564, SRP9, TMTC1, PLA2G7, MED29, ACSM3, NUDT17, ANXA8, CACNA1F, RHPN1, PHYHIPL,
BRICD5, PRRT1, AKNAD1, EPB41L4A, GSTM4, ZNF343, RPL30, CERCAM, GLIPR1L1, SLC22A4, RAB11FIP3, TGFB2, GALNTL6, GPX2, SNRPD2, F12, ZNF85, PIP5KL1, PARD6G, SNRPE, MYADM, OCA2, ZNF740, SPRYD3, PEX12,
ERN2, PIERCE1, SECISBP2, OR4D1, GLDN, CTC1, TSPAN4, ERCC6, SNX11, IL15RA, FTCD, MSRB3, TMSB4X, OR2A1, LHX8, VEGFC, F13A1, ZNF641, USP9X, STAT5A, PTH2, CCDC60, RPS3A, LY6G5B, LMNTD1,
FBXL4, BMP1, GTF2H5, KIF2C, COL9A1, RPL39, SLC5A4, SYCE3, SCX, BEST1, KDM6B, SERTM1, MBIP, IER5, CYP2C18, SLC39A4, HSH2D, EID3, TXNDC15, PLLP, FNDC10, MSANTD3, TSLP, DPH5, HMGN1,
GRHL1, RBP5, FGR, EFCAB8, E2F2, PARP10, ALOX12, KRTDAP, KLF9, COL8A1, MEGF10-DT, AKAP3, AGBL1, RASGRP4, CCDC81, TTLL8, SLC30A7, MCAM, LAT2, TESK1, GDF3, LMOD1, SFRP4, TYW3, KCNIP3,
SOX6, ARID5B, KCTD17, GPX8, KRTAP5-11, ANKDD1B, PDE4C, GPR87, DNAL4, OTUD1, BEAN1, RYR1, PEX11B, DCAF1, VSTM2B, CYP4X1, RAD51AP2, ZNF772, CYP46A1, SV2C, ZNF14, TIFA, CHMP6, SPDYE16, GABRG3,
RND1, TRIM52, ASB1, HTR1E, RPL23, GARIN5A, ODC1, TPO, EPHA3, MEX3B, LEAP2, DPH1, CDK13, CACNA1E, CHST3, TSGA10, CD63, ZBTB22, MYPOP, TWIST2, INSYN2B, SLC5A10, GCKR, CTPS1, HIP1R,
RARA, THNSL1, CIART, FOS, ZNF563, BLVRB, ACOX2, GOLT1A, PCDHGB7, GPR75, NBAS, MORF4L2, CEND1, CD300A, C3orf49, SOST, PPIL4, DLGAP3, RPL34, DGKA, FGF23, ASF1A, GET4, METRNL, SIRAL2,
MPLKIP, TMEM175, SEMA3B, C11orf42, LIN7B, UNC93A, SLC52A3, SLC24A4, TACR1, HYAL1, NKPD1, ZNF555, PCDH12, H2AC21, ERAP2, NBPF3, H2BC13, ZNF624, MXRA5, CAGE1, TFPI2, SFRP5, LPAR3, ATP6V1G2, CALCR,
RNF103, ACP3, CCDC18, ARRDC2, JHY, FASN, CIITA, SNX33, C3, H2BC17, CDC14B, ADCK2, ADCY10, CNFN, TSPEAR, DRC12, GNG11, GRID1, SMARCC2, GOLGA8K, STRA6, PGLYRP1
